Kdm2b KD mouse GSE41298 sample 1376
Mus musculus, Enrichr library Gene Perturbations from GEO

Study: GSE41298
Set type: genes differentially expressed after knockdown, knockout, mutation or overexpression of the named gene
Resource: http://www.ncbi.nlm.nih.gov/geo/

Up-regulated or higher (227):
4930429B21Rik, 9330159F19Rik, A930004D18Rik, Abhd5, Acp7, Alyreffm9, Amot, Ankrd34a, Ano3, Anxa5, Apobec2, Arap2, Arhgef12, Atp2a3, Baiap2, BB287469, BC067074, Bcl11a, Bcorl1, Bin1, Bmp4, Bmp8a, Capn2, Casp8, Cbr3,
Ccdc85a, Ccl3, Ccnd2, Ccnjl, Cd180, Cd34, Cd80, Cdh5, Chrna9, Cntfr, Commd3, Cpe, Cpped1, Crip2, Cubn, Cyp4a12b, Cyyr1, D16Ertd472e, Dab1, Dab2, Dapk1, Dazl, Dcbld1, Ddit4l, Def6,
Dkk1, Dyrk3, Eid1, Eif1a, Eif1ad6, Eif1ad7, Eif4a3l1, Emp1, Enc1, Eomes, Epas1, Epha2, Esam, Exoc3l, F2rl1, Fbp1, Fbp2, Fjx1, Flrt3, Foxd3, Foxq1, G730007D18Rik, Gas2l1, Gata6, Gatm,
Gbx2, Gm13043, Gm2889, Gpc4, Gpr83, Gria3, Gsg1, Gsto1, H60b, Hal, Hexim1, Hmgcll1, Hnf1b, Hopx, Hpdl, Hs3st1, Hsph1, Hunk, Id1, Igdcc3, Igfbp7, Igsf21, Insyn2b, Islr2, Itga3,
Itga8, Klb, Krt8, Lamc2, Lef1, Lmo4, Lonrf2, Lpar6, Ly6c1, Map1a, Map3k20, Mcam, Mcc, Mctp2, Meis2, Midn, Mir300, Mras, Msantd5f10, Mtcl3, Mthfd2l, Muc17, Nectin1, Nefh, Nell1,
Nes, Neto2, Nkx2-9, Nlrc4, Noa1, Myc, Nostrin, Npr3, Nptx2, Nqo1, Nrg1, Nt5e, Nxph4, Oxct2a, Papss2, Pax8, Pdgfra, Perp, Phlda1, Phlda3, Pierce1, Pla2g7, Plaur, Plcd3, Plk2,
Pmaip1, Pnp, Pnp2, Pon2, Pou2f3, Pramel19, Prmt8, Ptges, Radx, Raet1b, Raet1e, Rasl11a, Rbbp6, Rcn1, Rgs20, Rhbg, Rhobtb1, Ripk1, Ripk3, Ripk4, Ripply3, Rnf128, Robo4, Rpp25l, Rps13,
Rtkn, Runx1, Sack1h, Samd9l, Scn3b, Serpine2, Sfn, Skida1, Slc25a10, Slc6a1, Smad7, Snora26, Snord14d, Snord14e, Sox7, Sp110, Spopfm2, Srgn, Srxn1, St6gal2, Sycp1, Syndig1, Tbx15, Tbx20, Tcf15,
Tcstv2c, Tdpoz3, Tenm4, Tex19.1, Tgm3, Timm21, Tlcd1, Tmem79, Tmem92, Trib1, Ubash3b, Ucma, Usp17la, Usp17lb, Usp17lc, Usp17ld, Vegfc, Vstm5, Wdr35, Wfdc15a, Zbtb7b, Zc3h12a, Zfhx2os, Zfp365, Zfp423,
Zfp750, Zscan4b

Down-regulated or lower (373):
Ankrd12, Snx8, Slc17a5, Cldn4, Kif21b, Mgat4d, Lpl, Capsl, Acss1, Klf10, Gstm1, Napb, Lncpint, Copz2, Ly6g5c, Serpinb6c, Usp11, Dmrt1, Liph, Madcam1, Was, P2rx3, Slc46a3, Slc2a4, Pdcl2,
Fam111a, Uap1l1, Tac2, Sat2, Usp28, Timp3, Stc2, Aldoc, Pax6, Kcnip2, Xlr5a, Nexn, Cerkl, Ca6, Mvb12b, Hspb6, Gstt1, Cerk, Ypel2, Aurkc, Slc19a3, Cuedc1, Obox6, Gpc3, Pecam1,
Zfy1, Klhl24, Lefty1, Ldhc, Gm128, Zkscan8, Gpr137b, Adgrg5, Mir363, Fam169b, Klf15, Tcn2, 1700048O20Rik, Adgrf5, Lamp2, Rlim, Sesn3, Or7g21, Tmed9, Usp50, Prkx, C1s1, Ly75, Slc43a1, Taf9b,
Slc5a4b, Cyld, Klf2, Cdc14a, Clcn6, Stra8, Arhgap12, Fetub, Serping1, Rab2b, Gstm2, Tsc22d3, Nrsn2, Impact, Smoc1, Shc2, Cyb5r2, Sec16a, Idua, Fnip1, Igf2bp2, Kctd12b, Clcn7, Inhbe, Rnf213,
Drc8, Fgd4, Oas1c, Cryzl1, Mospd1, Slfn8, Adgrg1, Calb2, Slc25a30, AW549877, Naga, Cxcl16, Clps, Ptch1, Krcc1, Stat2, Crebrf, Mboat2, Ak8, Tfap2c, Pla2g2e, Hnf1a, Soat1, Zdhhc21, Bhlhe41,
5430411C19Rik, Rhox9, Rnf157, Neu1, Pdgfb, Ccng2, Slc15a2, Bnip3, Map4k4, Clmn, Rab3il1, Rasgef1a, Hmgn5, Nup210, Ube2v2, Prtg, Slc6a9, S100a1, Hspb8, Ca13, Brme1, Rhbdd1, Cpne9, Tex26, Catsperd,
AA388235, Dtna, Prrg1, Trim13, Cpsf4l, Tspan8, Acap1, Spats1, D630039A03Rik, Gpx6, Syna, Tmem144, Nlrp4a, Pdpn, Eogt, Rragd, Trim12c, Prr11, Arl14epl, Atp10a, Bhlhe40, Senp8, Fbxl3, Pld1, Drc3,
Cpt1b, Abcg1, Rbakdn, Sh3bgrl, B4galnt2, Snx30, Platr8, Kdm2b, Gstt2, Mir568, Aqp3, Slc1a4, Zbtb20, Ypel5, Klhl13, Ubash3a, Nupr1, Dennd4a, Hexb, Iho1, Fbxl20, Cyba, Plxdc1, Apobec1, Tmem123,
Mblac2, Tmem184a, Calml4, Tpm1, Ppil6, Syt5, Lima1, Ly6g6e, Nemp2, Gpr19, Hesx1, Prdm1, Otud1, Rnf170, Aldh1l2, Cyp4f39, Enpp5, Rffl, Patl2, Eif4g3, Shpk, Otub2, Dhtkd1, Lrrn4cl, Arsa,
Ano9, Tmem106b, Calr4, Atg10, Optn, Adgrd1, 1700019A02Rik, Ctns, Crebl2, Arl14ep, Kcnt2, Txndc16, Serpinf1, Rps6ka2, Mmel1, Retreg1, Myb, Nhlrc3, Cfap418, AI747448, Sult2b1, Pmis2, Clybl, Dll1, Padi2,
Tmem62, Mapda, Sycp3, Trim23, Zc3h6, Lhfpl7, Dppa3, Ifi35, Pld4, Ptgis, Gm13375, Lin28a, Sgo2b, Apod, Alpk3, Cfap144, Nrp2, Gabrp, Pmel, Cdk19, Fchsd2, Adhfe1, Ppp6r2, Gstm3, Zfp709,
Msi1, Setd7, Cyp39a1, Litaf, Cln6, Wdr81, Lgals12, Hexa, Cd59a, Nabp1, P2rx7, AW551984, Nrg4, Adss1, Pclaf, P2rx4, Rasgrp1, Fbxo48, Aqp6, Cnn2, Akap19, 4933427D06Rik, Map7d3, Eef2k, Cnot8,
Rps23rg1, Glod5, Kctd19, A4galt, Lamtor3, Mir19b-2, Stat4, Tcp11x2, Tcp11, Dcstamp, Gpt2, Frem2, Smtnl2, Hhip, Cds1, Camk2n1, Slco4c1, Plch1, Pde1b, Renbp, Pltp, Fuca2, Baiap2l1, Alg13, Ccdc160, Il17b,
Lrrc15, Acsl4, Meiob, Ptpn21, Kidins220, Rlbp1, Fut9, Vldlr, Itfg2, Parvg, Gna14, Plekhb2, Il23a, Sack1b, Klk8, Fabp3, Phyhd1, Tpk1, Cln5, Igsf10, Ahnak2, Plac8, Dpp7, Ncf2, Trim5,
Prxl2c, Aldh3b1, Phf19, Dnajc5g, Lcorl, Abcc2, Xrn1, Iqgap2, Firre, Zfp655, Rad9a, Wdr31, Zfp455, Pim1, Mbtps2, Arrb1, Runx1t1, Plag1, Ephx2, Zfp949, Tdrd12, Gstm6
